BRD-K87904882_chelerythrine chloride_PC3_24_h_10_um
Homo sapiens, Harmonizome dataset LINCS L1000 CMAP Signatures of Differentially Expressed Genes for Small Molecules

Set type: small molecule perturbation
Association: gene-small molecule associations by differential expression of gene following small molecule perturbation
Measurement: gene expression by L1000 assay

Increased expression (150):
- CRYAB (crystallin alpha B)
- TPD52L1 (TPD52 like 1)
- S100A7 (S100 calcium binding protein A7)
- GADD45B (growth arrest and DNA damage inducible beta)
- BAMBI (BMP and activin membrane bound inhibitor)
- H2BC12 (H2B clustered histone 12)
- HMOX1 (heme oxygenase 1)
- SLC39A14 (solute carrier family 39 member 14)
- DDIT4 (DNA damage inducible transcript 4)
- ARID5B (AT-rich interaction domain 5B)
- 1060P11.3
- MT1H (metallothionein 1H)
- MYC (MYC proto-oncogene, bHLH transcription factor)
- MAL (mal, T cell differentiation protein (MAL blood group))
- CCNL1 (cyclin L1)
- GAL (galanin and GMAP prepropeptide)
- TUFT1 (tuftelin 1)
- KRT5 (keratin 5)
- PNP (purine nucleoside phosphorylase)
- ATF4 (activating transcription factor 4)
- IGKV1-5 (immunoglobulin kappa variable 1-5)
- IGFBP3 (insulin like growth factor binding protein 3)
- AHNAK (AHNAK nucleoprotein)
- JUN (Jun proto-oncogene, AP-1 transcription factor subunit)
- APOLD1 (apolipoprotein L domain containing 1)
- HSPA1A (heat shock protein family A (Hsp70) member 1A)
- MCL1 (MCL1 apoptosis regulator, BCL2 family member)
- NOP16 (NOP16 nucleolar protein)
- IGFBP5 (insulin like growth factor binding protein 5)
- CXCL8 (C-X-C motif chemokine ligand 8)
- JUNB (JunB proto-oncogene, AP-1 transcription factor subunit)
- KRT16 (keratin 16)
- ADAMTS1 (ADAM metallopeptidase with thrombospondin type 1 motif 1)
- H2BC12L (H2B clustered histone 12 like)
- KDM5B (lysine demethylase 5B)
- TNFSF10 (TNF superfamily member 10)
- ZNF586 (zinc finger protein 586)
- TIMP3 (TIMP metallopeptidase inhibitor 3)
- TSC22D3 (TSC22 domain family member 3)
- SOD2 (superoxide dismutase 2)
- NFKBIA (NFKB inhibitor alpha)
- KRT7 (keratin 7)
- SLC3A2 (solute carrier family 3 member 2)
- GEM (GTP binding protein overexpressed in skeletal muscle)
- KLHL24 (kelch like family member 24)
- EGR1 (early growth response 1)
- RHOB (ras homolog family member B)
- KLF2 (KLF transcription factor 2)
- GRWD1 (glutamate rich WD repeat containing 1)
- BIRC3 (baculoviral IAP repeat containing 3)
- NPC1 (NPC intracellular cholesterol transporter 1)
- PMAIP1 (phorbol-12-myristate-13-acetate-induced protein 1)
- CDKN1A (cyclin dependent kinase inhibitor 1A)
- PLK2 (polo like kinase 2)
- SFN (stratifin)
- CTSL (cathepsin L)
- ID2 (inhibitor of DNA binding 2)
- DNAJB1 (DnaJ heat shock protein family (Hsp40) member B1)
- KCNK1 (potassium two pore domain channel subfamily K member 1)
- KLF4 (KLF transcription factor 4)
- TWIST1 (twist family bHLH transcription factor 1)
- ARC (activity regulated cytoskeleton associated protein)
- RNMT (RNA guanine-7 methyltransferase)
- SERPINE1 (serpin family E member 1)
- NUP98 (nucleoporin 98 and 96 precursor)
- TSC22D2 (TSC22 domain family member 2)
- DSG3 (desmoglein 3)
- FASTKD5 (FASTK mitochondrial RNA regulator 5)
- LIMCH1 (LIM and calponin homology domains 1)
- CRISPLD2 (cysteine rich secretory protein LCCL domain containing 2)
- ZBTB10 (zinc finger and BTB domain containing 10)
- IGKC (immunoglobulin kappa constant)
- ATF3 (activating transcription factor 3)
- GLS (glutaminase)
- SAT1 (spermidine/spermine N1-acetyltransferase 1)
- IRF7 (interferon regulatory factor 7)
- DUSP1 (dual specificity phosphatase 1)
- PPP1R15A (protein phosphatase 1 regulatory subunit 15A)
- CEBPD (CCAAT enhancer binding protein delta)
- DDIT3 (DNA damage inducible transcript 3)
- DUSP5 (dual specificity phosphatase 5)
- MARCKS (myristoylated alanine rich protein kinase C substrate)
- MAP3K4 (mitogen-activated protein kinase kinase kinase 4)
- CXCR4 (C-X-C motif chemokine receptor 4)
- ELL2 (elongation factor for RNA polymerase II 2)
- CEBPG (CCAAT enhancer binding protein gamma)
- ID3 (inhibitor of DNA binding 3)
- TNFAIP3 (TNF alpha induced protein 3)
- FRS2 (fibroblast growth factor receptor substrate 2)
- MMP3 (matrix metallopeptidase 3)
- IL6R (interleukin 6 receptor)
- EIF1 (eukaryotic translation initiation factor 1)
- MT1E (metallothionein 1E)
- HES1 (hes family bHLH transcription factor 1)
- PTGER4 (prostaglandin E receptor 4)
- INHBA (inhibin subunit beta A)
- MAFF (MAF bZIP transcription factor F)
- CHAC1 (ChaC glutathione specific gamma-glutamylcyclotransferase 1)
- CXCL13 (C-X-C motif chemokine ligand 13)
- KLF6 (KLF transcription factor 6)
- IGL (immunoglobulin lambda locus)
- IER2 (immediate early response 2)
- IFRD1 (interferon related developmental regulator 1)
- FN1 (fibronectin 1)
- GADD45A (growth arrest and DNA damage inducible alpha)
- ZC3HAV1 (zinc finger CCCH-type containing, antiviral 1)
- HSPA6 (heat shock protein family A (Hsp70) member 6)
- FOSB (FosB proto-oncogene, AP-1 transcription factor subunit)
- CHORDC1 (cysteine and histidine rich domain containing 1)
- KRT14 (keratin 14)
- CXCL1 (C-X-C motif chemokine ligand 1)
- DUSP14 (dual specificity phosphatase 14)
- MT1M (metallothionein 1M)
- NEU1 (neuraminidase 1)
- HEXIM1 (HEXIM P-TEFb complex subunit 1)
- MAFB (MAF bZIP transcription factor B)
- RGS16 (regulator of G protein signaling 16)
- KRT17 (keratin 17)
- CCN1 (cellular communication network factor 1)
- CXCL12 (C-X-C motif chemokine ligand 12)
- DNAJB4 (DnaJ heat shock protein family (Hsp40) member B4)
- CCL20 (C-C motif chemokine ligand 20)
- REG1A (regenerating family member 1 alpha)
- CRY1 (cryptochrome circadian regulator 1)
- HSPH1 (heat shock protein family H (Hsp110) member 1)
- IL6 (interleukin 6)
- DNAJA1 (DnaJ heat shock protein family (Hsp40) member A1)
- DNTTIP2 (deoxynucleotidyltransferase terminal interacting protein 2)
- EDNRB (endothelin receptor type B)
- SLC2A3 (solute carrier family 2 member 3)
- KRT6B (keratin 6B)
- HMGCS1 (3-hydroxy-3-methylglutaryl-CoA synthase 1)
- H2BC8 (H2B clustered histone 8)
- HSPB1 (heat shock protein family B (small) member 1)
- HSPA5 (heat shock protein family A (Hsp70) member 5)
- SQSTM1 (sequestosome 1)
- CXCL3 (C-X-C motif chemokine ligand 3)
- MMP1 (matrix metallopeptidase 1)
- CSRP1 (cysteine and glycine rich protein 1)
- MFAP5 (microfibril associated protein 5)
- EFNB2 (ephrin B2)
- IL11 (interleukin 11)
- HSPA8 (heat shock protein family A (Hsp70) member 8)
- TSC22D1 (TSC22 domain family member 1)
- IER5 (immediate early response 5)
- RBMS1 (RNA binding motif single stranded interacting protein 1)
- CXCL2 (C-X-C motif chemokine ligand 2)
- KCTD12 (potassium channel tetramerization domain containing 12)
- RAE1 (ribonucleic acid export 1)
- FOS (Fos proto-oncogene, AP-1 transcription factor subunit)

Decreased expression (67):
- MANSC1 (MANSC domain containing 1)
- PBX1 (PBX homeobox 1)
- IGFBP2 (insulin like growth factor binding protein 2)
- WWTR1 (WW domain containing transcription regulator 1)
- AUTS2 (activator of transcription and developmental regulator AUTS2)
- FADS2 (fatty acid desaturase 2)
- FGFR3 (fibroblast growth factor receptor 3)
- HMGB3 (high mobility group box 3)
- AKAP7 (A-kinase anchoring protein 7)
- CYFIP2 (cytoplasmic FMR1 interacting protein 2)
- BNIP3 (BCL2 interacting protein 3)
- KRCC1 (lysine rich coiled-coil 1)
- HMMR (hyaluronan mediated motility receptor)
- CETN2 (centrin 2)
- PTCH1 (patched 1)
- RAB40B (RAB40B, member RAS oncogene family)
- TMEM106C (transmembrane protein 106C)
- LOXL1 (lysyl oxidase like 1)
- SUCLG2 (succinate-CoA ligase GDP-forming subunit beta)
- GATM (glycine amidinotransferase)
- TCN1 (transcobalamin 1)
- MPZL2 (myelin protein zero like 2)
- PAX6 (paired box 6)
- PPP3CB (protein phosphatase 3 catalytic subunit beta)
- BACE2 (beta-secretase 2)
- ALOX5 (arachidonate 5-lipoxygenase)
- ACD (ACD shelterin complex subunit and telomerase recruitment factor)
- HADH (hydroxyacyl-CoA dehydrogenase)
- MLPH (melanophilin)
- CAMK2N1 (calcium/calmodulin dependent protein kinase II inhibitor 1)
- IDH2 (isocitrate dehydrogenase (NADP(+)) 2)
- FAM120A (family with sequence similarity 120 member A)
- PGM1 (phosphoglucomutase 1)
- SH3YL1 (SH3 and SYLF domain containing 1)
- PSME1 (proteasome activator subunit 1)
- ADH5 (alcohol dehydrogenase 5 (class III), chi polypeptide)
- PPA2 (inorganic pyrophosphatase 2)
- CTSG (cathepsin G)
- EIF2AK1 (eukaryotic translation initiation factor 2 alpha kinase 1)
- CKB (creatine kinase B)
- SPARC (secreted protein acidic and cysteine rich)
- SERPINA1 (serpin family A member 1)
- SCP2 (sterol carrier protein 2)
- COL4A5 (collagen type IV alpha 5 chain)
- TMX4 (thioredoxin related transmembrane protein 4)
- SORL1 (sortilin related receptor 1)
- ACSL3 (acyl-CoA synthetase long chain family member 3)
- NRGN (neurogranin)
- GPR37 (G protein-coupled receptor 37)
- AKR7A2 (aldo-keto reductase family 7 member A2)
- DCXR (dicarbonyl and L-xylulose reductase)
- BNIP3L (BCL2 interacting protein 3 like)
- RPA3 (replication protein A3)
- LOC100272216
- ME2 (malic enzyme 2)
- TSPAN6 (tetraspanin 6)
- KIF20A (kinesin family member 20A)
- PRKCB (protein kinase C beta)
- CAPZB (capping actin protein of muscle Z-line subunit beta)
- TOP2A (DNA topoisomerase II alpha)
- HPGD (15-hydroxyprostaglandin dehydrogenase)
- GOLM1 (golgi membrane protein 1)
- CLEC11A (C-type lectin domain containing 11A)
- PCLAF (PCNA clamp associated factor)
- ANK3 (ankyrin 3)
- DHRS3 (dehydrogenase/reductase 3)
- MYO5C (myosin VC)
